# LJP006 HEPG2 24H-AT-7519-1.11

Organism: Homo sapiens
Source: Enrichr library LINCS L1000 Chem Pert
Set type: genes differentially expressed after treatment with a drug or compound
Resource: https://clue.io/

Up-regulated or higher (121):
- ATF3 (activating transcription factor 3)
- CD9 (CD9 molecule)
- FAT1 (FAT atypical cadherin 1)
- DUSP14 (dual specificity phosphatase 14)
- TUFT1 (tuftelin 1)
- OLFM4 (olfactomedin 4)
- SSB (small RNA binding exonuclease protection factor La)
- ENC1 (ectodermal-neural cortex 1)
- CHGB (chromogranin B)
- H2BC8 (H2B clustered histone 8)
- ARPP19 (cAMP regulated phosphoprotein 19)
- MCL1 (MCL1 apoptosis regulator, BCL2 family member)
- PPBP (pro-platelet basic protein)
- AUTS2 (activator of transcription and developmental regulator AUTS2)
- LEF1 (lymphoid enhancer binding factor 1)
- LAMC1 (laminin subunit gamma 1)
- RBM25 (RNA binding motif protein 25)
- RNF11 (ring finger protein 11)
- KLF9 (KLF transcription factor 9)
- CST3 (cystatin C)
- WIF1 (Wnt inhibitory factor 1)
- EEF1A2 (eukaryotic translation elongation factor 1 alpha 2)
- PLEKHB2 (pleckstrin homology domain containing B2)
- PRR7 (proline rich 7, synaptic)
- ZBTB18 (zinc finger and BTB domain containing 18)
- BAG3 (BAG cochaperone 3)
- EMP1 (epithelial membrane protein 1)
- SOX9 (SRY-box transcription factor 9)
- RNASE1 (ribonuclease A family member 1, pancreatic)
- IER3 (immediate early response 3)
- VGLL4 (vestigial like family member 4)
- GLIPR1 (GLI pathogenesis related 1)
- MICAL2 (microtubule associated monooxygenase, calponin and LIM domain containing 2)
- BBX (BBX high mobility group box domain containing)
- ACTN1 (actinin alpha 1)
- NTRK2 (neurotrophic receptor tyrosine kinase 2)
- BTG3 (BTG anti-proliferation factor 3)
- MAFF (MAF bZIP transcription factor F)
- SNW1 (SNW domain containing 1)
- TUBA1A (tubulin alpha 1a)
- APLP1 (amyloid beta precursor like protein 1)
- FOXJ3 (forkhead box J3)
- ACKR3 (atypical chemokine receptor 3)
- NUP58 (nucleoporin 58)
- PRNP (prion protein (Kanno blood group))
- UGCG (UDP-glucose ceramide glucosyltransferase)
- HSPA1A (heat shock protein family A (Hsp70) member 1A)
- ITGA6 (integrin subunit alpha 6)
- TXNIP (thioredoxin interacting protein)
- GASK1B (golgi associated kinase 1B)
- SST (somatostatin)
- USP12 (ubiquitin specific peptidase 12)
- GABARAPL1 (GABA type A receptor associated protein like 1)
- BACH1 (BTB domain and CNC homolog 1)
- KLF10 (KLF transcription factor 10)
- F2RL1 (F2R like trypsin receptor 1)
- THBS1 (thrombospondin 1)
- GBP1 (guanylate binding protein 1)
- LIMS1 (LIM zinc finger domain containing 1)
- INPP1 (inositol polyphosphate-1-phosphatase)
- FOLR1 (folate receptor alpha)
- GSN (gelsolin)
- TFF1 (trefoil factor 1)
- LAMP5 (lysosome associated membrane protein 5)
- KRT5 (keratin 5)
- SDC2 (syndecan 2)
- YTHDF1 (YTH N6-methyladenosine RNA binding protein F1)
- CXADR (CXADR cell adhesion molecule)
- SMAD3 (SMAD family member 3)
- RLF (RLF zinc finger)
- PDZK1IP1 (PDZK1 interacting protein 1)
- SLC12A2 (solute carrier family 12 member 2)
- CXCL14 (C-X-C motif chemokine ligand 14)
- SLC25A36 (solute carrier family 25 member 36)
- ATP1B1 (ATPase Na+/K+ transporting subunit beta 1)
- GATA6 (GATA binding protein 6)
- CXCL8 (C-X-C motif chemokine ligand 8)
- MAP7 (microtubule associated protein 7)
- PDE4D (phosphodiesterase 4D)
- NELL2 (neural EGFL like 2)
- MSX1 (msh homeobox 1)
- HSP90B1 (heat shock protein 90 beta family member 1)
- COL4A5 (collagen type IV alpha 5 chain)
- GADD45A (growth arrest and DNA damage inducible alpha)
- MAPKAPK2 (MAPK activated protein kinase 2)
- SLC35F2 (solute carrier family 35 member F2)
- MPZL1 (myelin protein zero like 1)
- MMP9 (matrix metallopeptidase 9)
- FOXF1 (forkhead box F1)
- KLF6 (KLF transcription factor 6)
- CASK (calcium/calmodulin dependent serine protein kinase)
- JUN (Jun proto-oncogene, AP-1 transcription factor subunit)
- SFN (stratifin)
- EGR1 (early growth response 1)
- MAST2 (microtubule associated serine/threonine kinase 2)
- HSPH1 (heat shock protein family H (Hsp110) member 1)
- MIR22HG (MIR22 host gene)
- ADM (adrenomedullin)
- KRT6B (keratin 6B)
- IL7R (interleukin 7 receptor)
- SPTLC2 (serine palmitoyltransferase long chain base subunit 2)
- SESN1 (sestrin 1)
- DEGS1 (delta 4-desaturase, sphingolipid 1)
- PLOD2 (procollagen-lysine,2-oxoglutarate 5-dioxygenase 2)
- ETS2 (ETS proto-oncogene 2, transcription factor)
- PELI1 (pellino E3 ubiquitin protein ligase 1)
- SOX4 (SRY-box transcription factor 4)
- TGFBR2 (transforming growth factor beta receptor 2)
- NRIP1 (nuclear receptor interacting protein 1)
- RIPK2 (receptor interacting serine/threonine kinase 2)
- SAT1 (spermidine/spermine N1-acetyltransferase 1)
- CHST15 (carbohydrate sulfotransferase 15)
- RAE1 (ribonucleic acid export 1)
- TM9SF3 (transmembrane 9 superfamily member 3)
- MMP7 (matrix metallopeptidase 7)
- FASTKD5 (FASTK mitochondrial RNA regulator 5)
- SLC2A3 (solute carrier family 2 member 3)
- CDKN1A (cyclin dependent kinase inhibitor 1A)
- MECOM (MDS1 and EVI1 complex locus)
- SRC (SRC proto-oncogene, non-receptor tyrosine kinase)
- JMJD1C (jumonji domain containing 1C)

Down-regulated or lower (118):
PCYT2 MAN1A1 IGLV2-23 PSMG1 ACTA2 IGL TYMS ASS1 SULF1 ANKRD36B HERPUD1 EBP RBKS IDH1 GCHFR APOM FZD4 AKR1C1 PPA2 CEBPA ZDHHC6 IDH2 JCHAIN AKR1C2 STRA13
FADS1 TMEM97 CDC25B TSPYL5 PAPSS2 IGHM IGKC SLC2A10 DBI FOLR1 PLPP3 SHMT1 IGKV1-5 ELN PHYH GALE CBS CP ADIRF IGHD HPN IMPA2 MCM3 NUPR1 KRT7
POP4 POU2AF1 CEP55 COA3 CMAHP AMDHD2 SERPINE2 ERBB3 MEA1 IGLL3P DCN SKIC2 KCNMA1 CCNA2 MRPL12 PPP1R3C MSRB1 BRCA1 FST AGT IGLJ3 ALB DMD BHMT UCP2
PXMP2 KRT19 BEX3 PREB GATM COMT XBP1 SLC37A4 PCM1 SORL1 DHRS2 MZB1 MRPS16 RIDA TMEM176A CLDN10 LPCAT1 ORM1 SCD MGP FEZ1 AZGP1 COL1A2 GNE FGG
PAH TAF10 C1S POSTN AHCY FTH1 NPY1R PIPOX CEP15 IGKV4-1 SLC38A1 ABCA1 GUSBP11 TOP2A NIPSNAP1 HOXC10 FABP7 CXCL12
